Organism: Homo sapiens
Source: Enrichr library LINCS L1000 Chem Pert Consensus Sigs
Set type: genes differentially expressed after treatment with a drug or compound
Resource: https://maayanlab.cloud/sigcom-lincs/#/Download

Up-regulated or higher (248):
TPM2, PTPRE, NRP2, SLC6A8, SNAI2, MSN, MMD, ANO3, STOM, AIDA, OSBPL3, CD200, RNF167, NSG1, WNT5A, NTRK2, VKORC1, BIRC2, TMEM255A, FTH1, PAK6, SP140L, S100A7, PDCD6, MARCKSL1,
CCK, KRT7, NDRG1, FLT1, PAPSS1, IPO13, MCAM, TFAP2A, ABCC3, COL3A1, CLCA1, TMEM45A, DCTN3, EZR, MAGED2, GPX1, ARNT2, TAGLN3, STAR, IARS2, MMP7, IVNS1ABP, ZFPM2, ITM2C, PIP,
AK5, SYBU, IFITM3, PLA2G4A, THBS2, RAB40B, SCGB2A2, OAS2, ITGA4, RGS4, KRT15, CHST1, TBXA2R, FSCN1, LCN2, GSDMB, CHMP5, AREG, EGLN3, HSPA12A, SCD, HNRNPL, SYNE2, RECK, DAD1,
C1QBP, SCGB1D2, TPBG, HLA-DQA1, CX3CL1, DEGS1, GJA1, SELENOW, EXOC5, CHST15, CRABP2, ALDOA, AHNAK, UBE2B, PNMA2, PARP2, SCGB2A1, NID2, TNIK, CA12, ITGA6, IFI16, JCAD, RBBP4, LPAR6,
NRP1, FTO, ASPH, EREG, PEG3, KRT14, ANXA1, RGS5, RPA3, CDC25B, PTGS1, SLAMF7, ACTA2, KMO, HLA-DOB, ADORA2B, DOK5, PPOX, OAS3, TRIM2, HMGN1, COL1A2, FXYD5, COL15A1, PLAT,
MCTP1, RAB14, MAP4K4, ZNF365, PDZK1IP1, ANKRD6, RAB5C, CANX, SST, KLHDC8A, GUK1, POT1, TMEM165, GAS6, PDZD2, PCK1, PYCARD, NELL2, SRGN, TNFRSF17, CAV2, HINT1, PGAM1, DSTN, IFITM1,
KCNK2, CAV1, S100A9, CAMK2N1, VPS28, SLC16A3, CFD, PEA15, MX2, FABP4, STOML2, PLAAT4, PEX2, PDE4B, ADH5, GSTM3, DNMT1, CDC42EP3, HTRA1, SKAP2, ADIRF, VNN1, AKR1B10, TAGLN2, FRZB,
NVL, CD164, TYMS, RAC2, PRDX2, PDP1, CASP10, LY96, IFITM2, SMARCD3, RNF14, CLDND1, ARPC3, AMIGO2, SERPINE2, SLC1A1, PLPPR1, ATP1A1, EIF5A, S100A8, TMEM230, PRKAR2B, NRGN, CASP2, NR3C1,
TSC22D1, UBE3B, PRAME, NMU, LIMA1, TGFA, LYPLA1, DCTN4, WASF1, SLC38A2, SPARC, NDUFB6, CFI, EIF5, HACD3, IMPDH2, RGCC, PLEKHF2, ZNF395, EVI2A, TRAM1, CNOT6, CLCA2, LY6E, PTHLH,
CSTB, REEP1, FKBP1A, CYBRD1, BTK, HAPLN1, RNASET2, GRB7, FXYD3, CAPN2, APOBEC3G, ARPP19, BHLHE41, CX3CR1, CTNNB1, KCNJ2, METRN, ADD3, ASAP1, KRT19, CHI3L1, AK2, CA2

Down-regulated or lower (248):
ABAT, ABCA1, ABCA3, ABCB1, ABCC6, ABHD4, ABL1, ACOT9, ACSL1, ACTA1, ADCY2, ADGRA3, AFP, AGT, AHDC1, AHI1, AHSG, ALB, ALDH1A1, AMACR, AMBP, ANOS1, ANXA5, APOA1, APOA2,
APOB, APOC3, APOH, APOM, ARG1, ASGR2, ASPN, ATF5, BAG2, BASP1, BTBD3, C4BPA, C4BPB, C5, CACNA1D, CADM1, CAPN3, CCL19, CCL21, CD4, CEP57, CES1, CFP, CH25H, CHRNA1,
CKB, CLDN1, CLIC4, CLU, CNPY3, COBL, COBLL1, COCH, COL4A3, COL4A5, CPB1, CPVL, CRISP3, CRISPLD2, CTSW, CXCL13, CXCL5, CXCL9, CYP2E1, DACH1, DCLRE1C, DCTD, DDAH1, DES, DLC1,
DST, EDNRA, EGFL6, ELK3, ELN, EML1, ENO3, EPB41L3, EPB41L4B, EPHA3, F5, FABP5, FAM107A, FARP1, FGG, FN1, FOXN3, FXYD1, FZD5, GAB2, GCH1, GLB1L2, GOLIM4, GPC3, GYG1,
GZMB, HACD1, HBD, HMOX1, HPGD, HPRT1, HSD17B6, HSPB8, HTATIP2, ICAM1, IDO1, IGF1, IL32, INHBE, INPPL1, INSR, IRF4, IRS2, ITIH2, ITIH3, KANK2, KCNN2, KDM5A, KIN, KLK2,
LGR5, LMO3, LPP, LTBP4, MAFB, MAGEA1, MAP7, MARCO, MAST2, MCOLN1, MFAP2, MICALL1, MID1, MSMB, MT1E, MT1H, MT1HL1, MT1X, NCOA1, NEBL, NEFH, NFATC3, NFE2L1, NGRN, NINJ2,
NOTCH2NLA, NR2F2, OSR2, OTULINL, PACSIN3, PAH, PAX5, PCDH9, PCOLCE2, PCP4, PDK3, PEMT, PFN2, PGC, PHACTR2, PHYH, PLA2G15, PLA2G4C, PLBD1, PLPP1, PON3, POR, PPM1H, PRKCZ, PSME1,
PTPN13, PURA, QPCT, RGN, ROBO1, RPP38, RRP12, RRS1, SCGB1A1, SCGN, SDC3, SEMA5A, SEPHS1, SERPINA1, SERPINA3, SERPINC1, SERPIND1, SERPINF1, SERPING1, SFRP4, SFTPD, SH3TC1, SIX1, SLC11A2, SLC15A2,
SLC19A2, SLC22A3, SLC26A2, SLC27A2, SLC29A1, SLC35A3, SLC47A1, SLCO4A1, SMAD1, SMCO4, SMPDL3A, SMTN, SPINK2, SPOCK1, STAB1, STK26, SUPV3L1, SVIL, TACC2, TACSTD2, TBL1X, TBX3, TCIM, TDO2, TGFBR3,
TGFBRAP1, TGM2, TLE1, TLE2, TNC, TNNC1, TNS3, TSPAN6, TSPAN8, TSPYL5, TTC17, TTN, TTR, TUBB2B, TXNDC9, UBL3, UPF2, USP48, VTN, YTHDF1, ZNF185, ZNF586, ZNF589

Set: SA-1460224
